# ZNF217_OE_GDS4885_317_human_MDA-MB-231 breast cancer cells

Organism: Homo sapiens
Source: Harmonizome dataset GEO Signatures of Differentially Expressed Genes for Gene Perturbations
Set type: gene perturbation
Association: gene-gene associations by differential expression of gene A following perturbation of gene B
Measurement: gene expression by microarray

Increased expression (179):
MORF4L2, LAMP1, CSH2, SMG1P2, FLG, LOC100505716, OGFR, MIAT, KCNMB1, ANKRD45, ANKRD34C, PCYT2, TMEM117, UBR5, CBFA2T3, LINC00842, TSC2, GANC, MATN2, ITSN2, NTF3, LEFTY2, SCLY, GXYLT2, JAZF1-AS1,
NLRP2, CLDN3, KIAA1654, SPESP1, STH, STK24, OXLD1, ZIM3, LOC400684, KCTD20, STAM, TMEM35A, MDK, LSR, HPS1, S100A11, SERTAD1, NME1, RARRES2, LINC00308, PAN3, CLIC3, DTHD1, COX7B, SH3RF1,
CCSER1, WNT7B, PCDH11Y, LOC100509814, VRK1, FPR1, PCDHB14, WSB2, MDM4, LONP2, BEX2, ANKRD7, FAM181A-AS1, CHD3, ZC3H7A, RNASE1, ADK, LOC645485, LINC01300, TH, ZNF654, CCDC47, FAM169A, BMP4, EIF1B-AS1,
DSG4, ZNF157, LINC00639, NEURL1B, HIRIP3, DPY19L2P3, IRX5, SEC61B, CHADL, BNIP2, UBE4A, PLEKHM1, TRIM47, COCH, SUPT20H, RNF112, LGI1, DNPH1, ZNF334, MCAT, IFT57, DUSP12, SNX15, ZNF385B, IRX3,
CCDC92, SACM1L, ZFP2, AKR1E2, ULBP3, MYD88, ZNF660, TTC9, LIMD1, PSMC3, ASTN1, OLFML2A, PPA1, EIF5A, PCAT7, PTPN21, LOC101927843, SMG7, RAD18, PTTG2, MGC20647, CWF19L1, TAAR2, GSPT1, KRT33A,
NKAPL, IGSF3, LRP5, PIBF1, GREM1, LINC00102, PPL, UBALD2, ISM1-AS1, DMGDH, PLIN5, CELF2-AS1, DHX15, ADAMTS4, CA2, STX6, KRT81, FAHD1, CCT3, LOC101927616, TWIST1, AFAP1L2, TUBD1, KCNQ1, PGAP3,
ZNF319, LOC101929719, SCYL3, SLC2A10, VAV1, LOC101927411, NMU, C5AR1, NTN5, METTL13, NUP62CL, LGSN, LINC01590, URGCP, LINC01098, SYNGR3, ATXN7L1, CGNL1, GFOD2, SERPINB4, FAIM2, LINC00926, HES6, OR8B2, MMP20,
PIGX, PSMD6-AS2, HFM1, ATRX

Decreased expression (294):
LRRC2, PDZK1IP1, ZSCAN16, ABCB8, UROC1, TNFRSF11B, RNF180, LOC101929153, CAMKK2, MRGPRX3, LOC101927124, MEF2A, JTB, HSP90AB1, SERPIND1, HSD11B1, ESX1, FAM226B, SSX3, AMPH, FAM184B, TMEM163, SLC16A2, DCLK3, JMJD6,
ZNF639, ANO5, PDE7A, ERVMER61-1, HDHD3, TOR1AIP2, WFDC11, ZG16B, RGS7BP, BAG2, UCHL3, UBASH3B, NINL, TMEM171, TMTC4, LINC01088, DTWD1, DCLRE1C, ID2B, ELOC, LINC00648, KCNU1, SFT2D2, IL17RC, TSPAN14,
NRG4, IL3RA, ADAMTS18, SFT2D3, ZNF814, PRR15, HTR2B, PYDC1, ZNF628, SLC35B1, FAP, LOC340184, RAP1GAP2, LMBRD2, KBTBD8, DNMT3A, VNN1, ZNF232, TRIM64EP, PIP4K2C, MYOM3, GCSAM, LOC101928995, ADAMTS1, SLC16A4,
KYNU, DIRC3, GAS6, PLD5, RAB42, CT55, PPP4R3C, GALNT14, ZNF521, BEX5, LOC653160, LOC101927460, SPATA20, PP12708, LOC100505942, SLITRK1, TTC9C, KCTD4, GIMAP7, MEF2C, WT1, PAGE5, FZD8, AP3B2, PRDM15,
NAPEPLD, ANKRD30A, COX7B2, FAM181B, XIRP2, LOC101929284, OR51I1, FREM3, TFPI2, GABRR3, UBE2S, LOC100506526, TMEM179, FNDC4, SPINK1, AGO2, TMEM98, EDN3, ADARB2-AS1, GPR158, GCKR, MYCT1, BCL2A1, RASSF10, TNFSF15,
PP2D1, CD2, HMGN2P46, RFPL1S, CCDC117, COASY, SLC8A1-AS1, IHH, HORMAD1, MRGPRX4, OR7C1, TMLHE, QPCT, LOC100130548, FAM13B, GPR87, STYXL1, TNN, ARMC12, MMP10, ASB5, PRB4, PTGDS, NAP1L2, PKHD1L1,
ZFP14, CCL20, IL13RA2, UIMC1, VSIG4, JAGN1, CASP1, CDR1, SF3A1, BTNL3, RAG2, PSMB3, TIAL1, SERPINB2, CELF3, NCKAP5, LOC284263, SSX1, MAGEC1, IL13, ZNF300, CHRDL1, AADACP1, CUBN, SRSF11,
KLF17P1, CST2, DRD1, AVEN, PDE1C, LOC101928283, TMC7, CTNNA2, PARP6, MLLT11, OLIG2, FH, PRDM6, LAPTM4B, C1S, SLCO4A1-AS1, SGCZ, LINC02915, CSNK1D, HTRA4, LPL, LCOR, NRK, DGKZ, CST4,
MMP3, LOC101927797, TCF4, GAGE3, MARCHF4, LINC00560, DNASE2B, EID1, SMARCA5, MGAT4C, FLJ20518, ANKS3, BCHE, SEC63, EGR4, TMF1, CST1, TPH1, LINC00423, CNKSR2, TMEM170A, TECRL, IGKC, LOC100129455, TMCO2,
LOC100506530, SELENOP, LOC101927310, CXCL3, GBP5, KRT14, VMA12, TIMM21, ADAMTS8, ILF2, TRAV12-2, TGIF2LY, ARID4A, ZNF627, LOC374443, AKAP10, CSF3, AGAP3, SENP6, LOC147791, OR51B5, HHIPL2, PCED1A, HLA-DRB1, RIPOR1,
CYP4X1, RAB34, CLK2, ADCK5, SLC30A4, ALOX5AP, KCNG2, CNTN1, DBH, STC1, DUSP2, MMP1, GIMAP2, HSD17B2, AADAC, GTF2H2, RNF128, ZNF74, STAT5A, MAGEB2, RNF170, CXCR4, SPOCK1, GHITM, ELMO1,
PATL2, CXCL1, MYO18B, MIER1, COL4A5, INHBA, CCL2, SPATA21, LINC00355, NIPAL4, ICAM1, CLIC2, COL11A2, PIK3CG, NPBWR2, SLC23A1, LOC440934, NGFR, CASC6

Study: GDS4885
Link: http://www.ncbi.nlm.nih.gov/geo/query/acc.cgi?acc=GDS4885
